Organism: Homo sapiens
Source: Harmonizome dataset NIBR DRUG-seq U2OS MoA Box Gene Expression Profiles
Set type: drug perturbation
Association: gene-drug perturbation associations by differential expression of gene following drug perturbation
Measurement: gene expression by RNA-seq

Increased expression (9):
GSTP1, CD59, KIAA1210, PPDPF, RPS5, RPL38, NDUFS5, SF3B6, RPLP2

Decreased expression (20):
ATP6V0E1 RNF115 NDUFS1 SOD2 GGCT GPN1 PURB MT1H RHOB MBD1 ASAP1 CCNL2 MUSK RALA SLC39A14 RTRAF HDAC2 LOX GLRX RAN

Gene list: AF-76-BV30_1uM
Dose=1uM, Dalcetrapib, Cholesteryl Ester Transfer Protein (CETP) Inhibitors targeting CETP (Novartis, 6918540)
Link: https://pubchem.ncbi.nlm.nih.gov/compound/6918540
